Organism: Homo sapiens
Source: Enrichr library LINCS L1000 Chem Pert
Set type: genes differentially expressed after treatment with a drug or compound
Resource: https://clue.io/

Up-regulated or higher (136):
ABHD2, ADAM18, ALDH18A1, ALG12, AMPD2, ANK2, ANXA11, AP1M2, AP3D1, APC2, APMAP, ARHGAP25, ARHGEF7, ARID4A, ASAH1, ATAD2, ATG9A, ATP1A1, ATP6V0E1, B4GALT1, B9D2, BABAM2, BAHCC1, BCLAF1, BHMT,
BNIP3, BRAP, BRF2, BTF3P11, BUB1, CBFA2T2, CBLL1, CCDC81, CCL19, CD163, CD86, CDK6, CDKN1C, CENPN, CEP72, CFAP298, CHRNG, COCH, CREB3L1, CSHL1, CTDP1, CTDSP1, DDX31, DGCR6L, DNPH1,
DPT, DPY19L2P2, DSP, DTX2P1-UPK3BP1-PMS2P11, DYRK2, EIF3M, EIF4ENIF1, FAM234B, FBXW10B, FSTL3, FZD1, GABBR2, GAPDH, GFAP, GINS1, GNAI3, GNL3L, GOLGA3, GORASP2, GRWD1, GUF1, HDC, HLA-DRA, IER3IP1, IFNA2,
IGF2R, IGFALS, IL17RC, IL22RA1, INHBE, ITGB5, ITM2B, JAG1, JUN, KCNF1, KCNJ1, KNG1, KNOP1, LCK, LINC00472, LMX1B, LOC100507009, MIS18A, MOCS2, MRPL24, MTMR7, NFX1, NPAS1, NPY, NRG1,
NSUN6, NTRK2, NUDT21, NUSAP1, OLFML2B, PPAN, PRAME, PTPN22, PTPRF, PTPRJ, PYY, RARB, REX1BD, RRN3, SEC61A2, SLC66A2, SNTB2, SSBP2, TMED10, TMEM230, TNFRSF25, TOX4, TRAM2, UTP25, VIPAS39,
XPNPEP2, ZNF783, ZNF787, ZNF79, ZNHIT2, ZNHIT3, ZNHIT6, ZSCAN12, ZSCAN16, ZYX, ZZEF1

Down-regulated or lower (88):
ACOT9, ADGRE5, ANKRA2, ARHGAP26, ARID4B, ATP5F1D, ATP6V0A1, ATP6V0C, ATXN1, BEX4, BLMH, BRD3, C3, CAPN1, CASP6, CCDC85B, CCNH, CDKN1A, CENPC, CEP43, CER1, CFAP68, CHRNA3, CNOT6, COG7,
COPS2, CRIPT, CTSL, CUL4B, CXCR4, DDX43, DHDDS, DUSP4, EAF2, ECD, EIF4EBP1, EML3, EPRS1, EXOG, FASTKD5, FAT1, FBXL6, FCER1G, FGFR4, FKBP14, GALE, GAR1, GATA2, GINS2, GJB3,
GNRHR, GRB10, GRIA4, GZMB, HNRNPL, IGF2R, INO80B, ITCH, ITGB3BP, KCNK1, KIAA0509, KIF5C, KPNA2, KXD1, MAN2B1, MLLT11, MLN, NUBP2, OR10J1, OSBPL7, OXA1L, P2RY2, PRKACA, PWP1, QKI,
RALGDS, RFC2, RFC5, RNF19A, SCP2, SKIC2, TARBP1, TCEA2, TIMM22, VAMP1, VPS39, WDR7, ZNF862

Gene set: CPC006 NCIH1694 6H-unc0321-10.0
